# MTERF3

Organism: Homo sapiens
Source: Harmonizome dataset CM4AI KOLF21J CRISPRi Gene Perturbation Atlas
Set type: gene perturbation
Association: gene-gene perturbation associations by differential expression of gene A following perturbation of gene B
Measurement: gene expression by RNA-seq

mitochondrial transcription termination factor 3 (NCBI Entrez Gene Database, 51001)

Increased expression (288):
FAM221B, GJD3, CRYGS, B3GNT6, FAM216B, ADH4, PLB1, SULT6B1, MYO1G, RSPH1, CHRNB3, LGI1, MEIKIN, ADAMTSL5, ADGRG1, MYH15, ZSCAN22, PRRT4, RGPD3, MYOT, KCNE1, CD69, F2, ITIH6, PRR29,
OR52E5, SOST, OR52E4, R3HDML, MPL, CACNG3, ASCL1, OR14A2, OXER1, ANGPTL3, PCDHGA12, ACRBP, MTMR11, RTP3, HIC1, EVPL, GPAT2, TDO2, C7, TAS1R1, FRK, GDF9, SHBG, ACTL10, CHRND,
MAGEB16, IZUMO3, SCRG1, SERPINA10, SPAM1, PCDHA2, TMEM176B, PRELP, REG4, FGF23, CHADL, IZUMO4, LOC390937, USH1G, NRN1, MS4A6E, GABRB2, GPR75, ABCC3, LY86, NKAPL, HES3, SERPINE1, PAX3, SLC22A13,
SCRT2, SIGLEC9, OR11A1, FNDC7, MYCT1, C11orf86, CA6, GFI1, DSG3, LIX1, PGBDF, PCDHB13, APLN, ESM1, CLIP4, OLAH, TKTL1, LRRC55, UCP1, HBA1, OVOL3, GREM2, CXCR4, TEKT5, PPP1R14C,
BNIP5, C20orf144, CFAP97D1, SVOP, UTS2B, PTPN22, H3C3, MORN5, KCNN4, PCDHGA4, CXCR2, VEGFD, MINAR1, SLC7A9, ZNF843, TPSB2, SLC6A13, CPA4, FAM209B, RSPH10B, GFRAL, HTR1B, LAMB4, PPP1R27, LOC124903233,
FKBP1C, CCDC70, GJC2, LOC124906010, CCDC170, EIF4E1B, SPMIP8, HLA-DMB, PLA2G2A, MINDY4B, TP63, ART4, H4C12, PLCD4, PFN4, ORM2, SLC25A34, FAIM2, SERPINB3, PHACTR3, TGM6, RNF224, CYP4Z1, HHIPL2, POU3F2,
NUTM2A, SHOX, IER5L, MGAT4D, ZNF471, UNC93A, FGF18, CLPSL1, SPNS3, ARGFX, RPS2, GRAPL, DUOXA1, CD8B, SLC8A3, TMEM86A, RHAG, CYP2J2, HAO2, CRYBB2, EBF3, ERICH3, GNGT2, GIPC3, IRAG2,
CEBPA, PNMA8B, MYOCOS, GSTT2B, MYF6, RHBDL2, SMPD2, DNAI1, APBB1IP, TMC2, IFITM3, ZNF444, FOSL1, NEDD4, RPL39, PSAT1, RPL18A, AGBL4, HTR2C, PDXDC1, SCAF4, EEF1A2, TYMP, PCDHGA10, ADORA1,
SLC10A4, PROC, MEIOB, OR2AG2, REC114, SLC13A5, BMX, RPS12, RNF103, RNASEH2A, HPGD, ZNF614, POFUT4, FANCB, S100PBP, ZNF671, NOX3, SCN8A, ICA1L, LIPA, MT2A, CIB2, NOMO2, ZCCHC17, RPL7A,
IDH2, CAPN3, NRSN1, TNFRSF18, DDIT4, KLF7, DERL3, RPL28, H2AC4, ACTA1, RPL13A, ZNF778, RORA, WDTC1, HSD11B1L, ZNF814, GNG7, GRTP1, GP6, RPL37, LOC124904542, KCNIP3, OOSP1, ARFRP1, DUSP16,
TENM2, PID1, RAB25, DLGAP2, NXT1, RPLP1, ZBTB20, ZNF165, PRSS23, CHMP2A, RPS3, SFT2D3, QRSL1, ANKS3, TMEM97, NDUFB8, RPL31, LPIN1, EPC2, GPI, RPL27, URB1, PCK2, METTL22, WDR83OS,
LRRC75A, DCTN2, PRICKLE1, FAM133A, MT1G, PCDH11X, DCUN1D2, PLA2R1, RNF187, EHD3, CASP3, INPP4A, PIK3CA

Decreased expression (131):
CD38, SEMG1, TTPA, CXCL2, RNF112, LBP, GPR12, TMEM171, RFESD, HRH4, HPD, SH2D4B, ACOX2, OR6A2, ATP8B4, ZNF804A, ATP2A1, CYP27B1, MST1R, SULT1C2, LGALS9, MDH1B, MMP21, RGL4, S100A2,
CYSRT1, SLC22A11, RNF227, GRIN3A, PEX12, EMILIN3, CCDC92, SFRP5, CPNE8-AS1, ARL9, GLRB, STRC, NASP, ZBTB12, PCDHA4, DPF3, OTUB2, USP49, PLEKHF2, ZNRF2, EFEMP2, ASIC1, WNT5B, USP38, XRCC6,
SRSF2, CPAMD8, CACNA1G, TMEFF2, ALKBH8, USP5, ACVR2B, TMEM237, FABP5, PPIF, CPSF6, F3, PDSS2, MRPL15, PTGES, GDAP1, ELOVL7, PRMT3, RRP15, ENY2, F2R, THADA, FGFR3, ZC3H12A, RAN,
PLP2, TMEM102, MICB, CDC23, RCOR1, MATN2, ALKBH1, LIG4, SOD3, WDR72, RABGAP1L, ELP6, MPZL2, SPEF2, GGN, NCF2, MTERF3, CSNK1G3, GTF2E1, DAPK1, NUDCD1, FBXO8, CD55, HSPA1A, OCIAD2,
GTF3C2, AFG2B, WASHC5, PRKCG, HIP1, MOB4, KIF9, VANGL1, AP3S1, ZNF3, PTMA, RARS1, GFOD1, MTUS1, PCLAF, TAFA1, BCAN, ERCC2, DDX19B, TNIP1, BABAM1, TIPE1, POM121C, ATP4A, ARID5A,
B3GLCT, U2AF1, KLC1, RERE, PPP2R5A, PSMD11
